# CRCGN014_HEPG2_3H:I01

Organism: Homo sapiens
Source: Harmonizome dataset Carcinogenome Chemical Perturbation Carcinogenicity Signatures
Set type: small molecule perturbation
Association: gene-small molecule perturbation associations by differential expression of gene following small molecule perturbation
Measurement: gene expression by L1000 assay

tetracycline 40.2 um perturbation at 3 h in HEPG2 (Carcinogenome)

Increased expression (34):
DDIT4, PPARG, MLLT11, PCK2, SHB, LCN2, INTS3, SNAP25, ABCC5, RRS1, CLPX, ANO1, KIF14, CSK, TRIB3, MTHFD2, AARS1, MMP2, DYRK3, CRTAP, SLC27A3, COPS7A, EGF, PAF1, HAO2,
SCRN1, PHKA1, GFOD1, CKAP4, ZFP69B, CDA, SFTPB, KIF20A, NUDT9

Decreased expression (23):
IARS2, CCNB2, FASTKD5, ST6GALNAC2, HSPA1A, UBE3C, SNX11, HSD17B11, DHRS7, PRPF4, MRPS2, SLC2A6, DNAJA3, CAB39, HMOX1, RALA, PLEKHJ1, KCTD13, SLC7A5, RPL36, NRIP1, RPS11, LSM5
